Dimethyl fumarate_Hs 766T
Homo sapiens, Harmonizome dataset Tahoe Therapeutics Tahoe 100M Perturbation Atlas

Dimethyl fumarate perturbation in Hs 766T cell line (Tahoe Therapeutics)

Set type: drug perturbation
Association: gene-drug perturbation associations by differential expression of gene following drug perturbation
Measurement: gene expression by RNA-seq

Increased expression (100):
FLNB MTSS1 GPRC5A CEMIP FOXO1 DOCK5 BCL2L1 LAMA5 TGM2 MYH9 HSD17B2 RIN2 EZR APLP2 PLEC CD44 H1-0 MEF2A ESYT2 MYOF SLCO4A1 SMAD3 ITGA2 PODXL DDX60L
PPFIBP1 FLNA ITGA3 ASPH EPHA2 CALU ENO1 NEK7 PRELID2 LOC112694756 PTPN1 MSN NRG1 BLCAP PLAT PDLIM1 EFHD2 METTL15 BCAR3 ITGA6 DHRS3 ANKRD33B OSMR CD59 MBNL1
NCOR2 CMIP JAG1 ANXA11 TSC22D1 EMP1 KTN1 ETS1 NAMPT FNDC3B ANXA2 ARHGAP21 CLU SLC6A6 EPB41L1 FNIP1 LUZP1 NF1 NIBAN2 SEPTIN9 DAB2 TPM3 ANO6 BARX2 KLF7
NRIP1 RERE TINAGL1 APP SHC1 ITGBL1 COPA RPL3 TNS4 AKAP9 SOX13 CBFA2T2 FAM114A1 GAPDH KIF16B PLEKHA1 SEMA4B MBNL2 TNFRSF10D ARGLU1 SH3PXD2A SLC45A4 PAN3 RICTOR KIAA1217

Decreased expression (100):
- CD55 (CD55 molecule (Cromer blood group))
- TIMP3 (TIMP metallopeptidase inhibitor 3)
- LMO7 (LIM domain 7)
- HSPA5 (heat shock protein family A (Hsp70) member 5)
- ABI3BP (ABI family member 3 binding protein)
- ALCAM (activated leukocyte cell adhesion molecule)
- PDLIM5 (PDZ and LIM domain 5)
- PTMA (prothymosin alpha)
- IL1RAPL1 (interleukin 1 receptor accessory protein like 1)
- INTS6 (integrator complex subunit 6)
- PDE4D (phosphodiesterase 4D)
- DPYD (dihydropyrimidine dehydrogenase)
- TPT1 (tumor protein, translationally-controlled 1)
- KCNMA1 (potassium calcium-activated channel subfamily M alpha 1)
- SAMD9 (sterile alpha motif domain containing 9)
- HERC4 (HECT and RLD domain containing E3 ubiquitin protein ligase 4)
- RABGAP1L (RAB GTPase activating protein 1 like)
- TMSB10 (thymosin beta 10)
- RPS24 (ribosomal protein S24)
- ZMYND8 (zinc finger MYND-type containing 8)
- ATP1B1 (ATPase Na+/K+ transporting subunit beta 1)
- PLS3 (plastin 3)
- GBE1 (1,4-alpha-glucan branching enzyme 1)
- SULF1 (sulfatase 1)
- RAB7A (RAB7A, member RAS oncogene family)
- STC1 (stanniocalcin 1)
- RIGI (RNA sensor RIG-I)
- HSP90AA1 (heat shock protein 90 alpha family class A member 1)
- FUT8 (fucosyltransferase 8)
- KLF5 (KLF transcription factor 5)
- RPL34 (ribosomal protein L34)
- YWHAB (tyrosine 3-monooxygenase/tryptophan 5-monooxygenase activation protein beta)
- AHNAK (AHNAK nucleoprotein)
- S100A10 (S100 calcium binding protein A10)
- GNAS (GNAS complex locus)
- FBXO11 (F-box protein 11)
- HMGA2 (high mobility group AT-hook 2)
- PRSS23 (serine protease 23)
- ERO1A (endoplasmic reticulum oxidoreductase 1 alpha)
- RPLP1 (ribosomal protein lateral stalk subunit P1)
- ADAMTS6 (ADAM metallopeptidase with thrombospondin type 1 motif 6)
- IGF2 (insulin like growth factor 2)
- ZSWIM6 (zinc finger SWIM-type containing 6)
- S100A11 (S100 calcium binding protein A11)
- B2M (beta-2-microglobulin)
- UTRN (utrophin)
- INPP4B (inositol polyphosphate-4-phosphatase type II B)
- IFIT3 (interferon induced protein with tetratricopeptide repeats 3)
- F3 (coagulation factor III, tissue factor)
- HSPH1 (heat shock protein family H (Hsp110) member 1)
- AFG2A (AAA ATPase AFG2A)
- SLC35F3 (solute carrier family 35 member F3)
- CRACDL (CRACD like)
- NAP1L1 (nucleosome assembly protein 1 like 1)
- MAP4K4 (mitogen-activated protein kinase kinase kinase kinase 4)
- THBD (thrombomodulin)
- DKK1 (dickkopf Wnt signaling pathway inhibitor 1)
- TMSB4X (thymosin beta 4 X-linked)
- ZC3HAV1 (zinc finger CCCH-type containing, antiviral 1)
- RPS23 (ribosomal protein S23)
- RGS4 (regulator of G protein signaling 4)
- HIVEP1 (HIVEP zinc finger 1)
- FTL (ferritin light chain)
- CDK6 (cyclin dependent kinase 6)
- IFIT2 (interferon induced protein with tetratricopeptide repeats 2)
- LARS1 (leucyl-tRNA synthetase 1)
- FN1 (fibronectin 1)
- RPS25 (ribosomal protein S25)
- DENND1A (DENN domain containing 1A)
- HNRNPU (heterogeneous nuclear ribonucleoprotein U)
- DSG2 (desmoglein 2)
- EIF4G3 (eukaryotic translation initiation factor 4 gamma 3)
- FRMD4B (FERM domain containing 4B)
- MARCKS (myristoylated alanine rich protein kinase C substrate)
- RPS21 (ribosomal protein S21)
- ZFP36L1 (ZFP36 like 1 zinc finger CCCH-type)
- DNAJA1 (DnaJ heat shock protein family (Hsp40) member A1)
- LAMC2 (laminin subunit gamma 2)
- CTBP2 (C-terminal binding protein 2)
- RPS19 (ribosomal protein S19)
- SEMA4A (semaphorin 4A)
- RPL35A (ribosomal protein L35a)
- PMAIP1 (phorbol-12-myristate-13-acetate-induced protein 1)
- KISS1 (KiSS-1 metastasis suppressor)
- CALR (calreticulin)
- EIF2S2 (eukaryotic translation initiation factor 2 subunit beta)
- WSB1 (WD repeat and SOCS box containing 1)
- WNT2B (Wnt family member 2B)
- IFITM1 (interferon induced transmembrane protein 1)
- SOD2 (superoxide dismutase 2)
- CSTB (cystatin B)
- CALB1 (calbindin 1)
- RPLP2 (ribosomal protein lateral stalk subunit P2)
- ERBIN (erbb2 interacting protein)
- DDX60 (DExD/H-box helicase 60)
- HNRNPA2B1 (heterogeneous nuclear ribonucleoprotein A2/B1)
- PTP4A2 (protein tyrosine phosphatase 4A2)
- PCDH9 (protocadherin 9)
- PARP14 (poly(ADP-ribose) polymerase family member 14)
- MTDH (metadherin)
